Organism: Homo sapiens
Source: Enrichr library Disease Perturbations from GEO
Set type: genes differentially expressed in disease samples or models against controls
Resource: http://www.ncbi.nlm.nih.gov/geo/

Up-regulated or higher (383):
SDCBP, RELA, S100A10, SEC61G, GABARAP, PDCD6, MCL1, CES1, HAX1, TSPAN3, RAC1, DENND2B, ARPC2, GSTA2, SFTPC, DNAJB1, RPS11, IL1R1, CTBP2, ADAM8, VCP, PPIA, ARHGEF5, IDI1, LGALS3,
MUC1, LDHA, TNFAIP2, PKP3, MVP, ASS1, HSP90B1, ELOC, VEGFA, PPP6R1, IFITM3, FLOT1, SRM, PLSCR1, STIP1, SOX4, SRSF2, CXCL8, FAU, ZFP36, CDV3, PSMC1, HYOU1, PRSS22, CTNNB1,
ALDOA, DUSP1, PSMB2, CYCS, RPS16, BTG2, WARS1, KRT17, BCL3, ACTN4, SNRPB, CXCL1, NPTN, SECTM1, EIF1AX, CCT2, WBP2, TNFRSF1B, EIF3B, PHLDA2, JUND, HDGF, ADAR, MYL9, UGDH,
MANF, SCGB1A1, TUBB2A, ADRM1, WDR1, KRT4, FOS, CEBPD, NFE2L2, ST6GAL1, HSP90AB1, HINT1, CLIC1, UBE2M, EIF1, LASP1, S100P, STAT3, TRIM28, SHC1, IL4R, EIF4A3, TSC22D1, NUCLEOLIN, KRT6A,
SYNGR2, SEPTIN2, IER2, STK24, IFITM1, CANX, PCBP1, EIF6, SREBF2, SERPINB4, HERPUD1, SFI1, IDO1, U2AF1, AHSA1, GSTP1, IER3, CLINT1, SRF, SLC16A3, MYL6, TRIM2, DAD1, HSPB1, SLC25A5,
CALM1, TM4SF1, CXCL6, GNG10, IGFBP3, LMNA, MALL, JUP, VCL, FKBP4, HSPA5, GDF15, ANXA1, DDX21, CCL3, JUNB, TUBA1B, LSR, UBC, G0S2, RNF19B, SYN1, OTUD4, DAP, ARHGDIA,
HNRNPA2B1, TXN, EIF4G2, KDM6B, HSP90AA1, KLF6, SNRPG, ARF4, MTHFD2, ATF4, ISG20, TUBB3, PDIA3, ALDH1A1, ATP1B3, SERP1, TPI1, CAP1, TCP1, RPL24, BZW1, UAP1, RPS9, SET, TXNRD1,
KRT8, AP3D1, VDAC2, SSR2, RHOD, NDUFV2, SERPINB5, MMP10, GNA15, CCNI, COX7A2, SFN, MAFF, TRIM29, RPL28, ATP6V0D1, H3P6, HS3ST1, CDK2AP2, CSTB, CEBPB, SAT1, NFKBIA, TACSTD2, CETN2,
PTTG1IP, TFF1, PLPP2, MT1B, NPM1, PPIB, PTBP1, RPL36AL, CD14, MID1, VAPA, SRGN, EMD, MUC4, GAPDH, SERPINB2, IL1RN, HBA1, FOXG1, LCN2, DAZAP2, EIF4G1, YWHAZ, TNFRSF1A, PPP1R11,
TAX1BP3, HSPE1, RPL37, TRAF4, CEACAM6, HLA-A, HSPA8, PTMA, ZFP36L1, ALDH1A3, SLC7A5, ANXA2, TOP1, LGALS7B, RPS27, STOM, ADGRE5, LDLR, CLTA, GDI1, RPS7, CLDN4, EFNA1, WNT6, DYNLL1,
B4GALT1, LYPLA2, BTG1, SRSF4, ZNF146, HLA-C, DIAPH1, MORF4L2, GPRC5A, PICALM, TOP1P2, CNN3, AKR1C1, UGCG, HBB, RPS13, KRT5, XBP1, SEPTIN9, PEA15, LTBR, ACTB, SERPINB3, CRIM1, ATP12A,
PGK1, PPL, CAPN2, CTTN, HNRNPH1, CD24, ENO1, PLP2, IL1B, RAB1A, TMED2, MUC5B, KARS1, TPM4, EIF4A1, KRT7, RPS29, CHD4, ELOVL5, MYH9, S100A9, CD9, SERPINB1, SPINT1, PLK3,
ANXA2P3, LAMB3, KRT18, MIF, MYL12A, DNAJB6, LITAF, EZR, COBL, CP, CAPN1, HNRNPAB, CAPZA1, MYL12B, S100A2, PFKP, SELENOW, EDN2, ST14, LYN, TMED9, CTNNA1, BHLHE40, PFN1, ACTG1,
RPL10, P4HB, HSPD1, ETF1, SAA1, MT1E, COPS6, S100A8, PPP1R15A, PRMT1, SSB, DNAJA1, TNIP1, UBB, DAPK3, ATP2A2, RAN, KRT13, RPL38, TAGLN2, CD55, DUSP5, HIPK1, CCL4, FGFBP1,
EPS8, YBX3, YWHAH, CLDN3, CALM2, AGR2, MAP2K3, NDRG1, IFNGR1, TNFAIP3, AQP3, SPTLC1, RNF103, TMEM184B, SFTPB, CH25H, S100A11, ATP1B1, ACTR3, KIAA0513, HSPA1A, CDKN1A, PRKAR1A, CFL1, TPT1,
SEC61B, CSRP1, TMSB10, DYNLT1, HSPA1B, PALLD, TGM2, IRF6

Down-regulated or lower (217):
ABCC5 ACP5 ADH1A ADH1C ADH7 AHNAK AKR1A1 AKR1B1 AKR1C3 ALDH1L1 ALDH2 ALDH3A1 ALDH3B1 ALOX15 ANAPC15 APLP2 APOC1 APOE AQP5 ASAH1 ATP5PD ATP6AP1 ATP6V0E2 ATP8B3 BCAP31
BSCL2 BSG C1QB CAPG CARS1 CCDC69 CCL18 CD52 CD74 CD81 CDIPT CEBPA CIRBP CLCA1 CMAHP COMMD4 CRIP1 CRYM CTDSP2 CTSC CTSD CTSL CYBA CYP2B6 CYP2F1
DBP DDIT4 DGCR6L DHRS3 DRC3 DSTN DTX4 EEF1A1 EEF1G EEF2 EIF3F ERP29 ETHE1 FABP4 FABP6 FBP1 FCGBP FCGRT FOXJ1 FOXN3 FTH1 FTL GCHFR GOLGA8A GPNMB
GPX1 GRN GSN GSTA1 GSTM1 H1-10 HADHA HLA-DMB HLA-DPA1 HLA-DPB1 HLA-DRA HLA-DRB3 HLA-DRB4 HLA-J HMGN2 IFI27 IFI30 IFT25 IGFBP2 IMPDH2 INHBB ISLR KRT15 KRT19 LAMP1
LAPTM5 LDHB LGALS1 LGALS3BP LIPA LMO4 LOC100133583 LOC100510519 LOC613037 LTA4H LYZ MAGED2 MARCO MB MRPL23 MT1A MUC5AC NCSTN NDUFA1 NDUFB1 NELL2 NHERF1 NISCH NME5 NQO1
NR1D1 OAZ1 OS9 PABPC1 PHB2 PIGR PLCB2 PLTP PMM1 PPOX PPP1R7 PRDX1 PRKCD PROS1 PRR4 PRSS23 PSAP PSMA6 PTGDS PTPRF RNPEP RPL10A RPL11 RPL12 RPL13A
RPL18AP3 RPL27A RPL3 RPL30 RPL34 RPL41 RPL8 RPLP1 RPLP2 RPS10 RPS12 RPS14 RPS17 RPS18 RPS19 RPS2 RPS20 RPS24 RPS28 RPS3 RPS8 RPSA2 RRAD SASH1 SELENBP1
SERPINA1 SERPINF1 SERPING1 SGSM2 SLC25A36 SLC25A6 SLPI SMARCA2 SNORA21 SNRNP70 SORBS3 SRGAP3 TBC1D2B TECR TFF3 TKT TM7SF2 TMBIM6 TMED3 TMSB4X TMT1A TOMM7 TP63 TRIP13 TSC22D3
TSPAN1 TSPAN8 TSPO TUBA1A TUBB4B TXNIP TYROBP UBAC1 UCP2 UQCR11 UQCRB UQCRQ VIM VSIG4 WFDC2 ZMYND10 ZNF428

Gene set: Asthma, allergic C0155877 human GSE3004 sample 360
Study: GSE3004
